# Genes Down-Regulated In Corpus Callosum Of BN Vs BACHD Mice PMID31015293

Organism: Mus musculus
Source: Enrichr library HDSigDB Mouse 2021
Set type: gene signatures collected for Huntington's disease research
Resource: https://www.hdinhd.org/

Genes (317):
Lime1, Sparcl1, Atp1a3, Abcc8, Rnf208, Grk2, Plch2, Clec2l, Mpped1, Rell2, Kcnc4, Arrb1, Lpcat4, Klhdc3, Telo2, Camk2g, Snhg11, Fabp3, Focad, Gjb6, Igfbp6, Sptan1, Kcnab3, Lsamp, Thy1,
Stxbp1, Nat8l, Efhd2, Grin1, Iqsec3, Celsr3, Ncs1, Arhgef25, Myh7b, Abhd8, Unc13a, Ssbp4, Ccdc92b, Prr36, Galnt9, Coro6, Epop, Tubg2, Uap1l1, Vamp2, Dmtn, Cxcl14, Cacna1c, Dgkz, Pld3,
Emx1, Tagln3, Stac2, Stx1a, Cacna1h, Arhgdig, Inpp5j, Faim2, Cpne9, Mast2, Nrsn1, Gpr162, Ctxn1, Septin5, Reep2, Slc30a3, Inka2, Synpo, Abcg4, Iglon5, Snrpn, Cyp26b1, Atp6v0a1, Slc8a2, Rusc1,
Rph3a, Ankrd33b, Slc12a5, Tmem151b, Camk2n1, Cabp1, Rnaseh2c, Lynx1, Nup188, Scn8a, Kctd17, Sptbn4, Rab11fip5, Tlcd3b, Trim46, Impdh1, Btbd2, Dnajc27, Cck, Syt7, Lin7b, Tmem191, Eef1a2, Pcnx2, Clstn3,
Atcay, Rapgefl1, Fsd1, Pip5k1c, Cx3cl1, Baiap2, Cdk5r2, Ina, Sncb, Fxyd7, Crtc1, Kcnq2, Syn1, Hk1, Itpka, Adam15, Klc2, Cnih2, Robo3, Unc5a, Sh2d3c, Cacng3, Sh3bp1, Cit, Smyd2,
Lrrc73, Chga, Rnf157, Gprin1, Rims3, Hivep2, Snph, Tuba4a, Cplx1, Rpl38, Mcf2l, Kcnc1, Tmem25, Cracd, Fam163b, Ptprn, Rab6b, Ttc7b, Plekhg5, Bend6, Ypel4, Sgsm3, Fndc4, Tmem240, Gfra4,
Adcy1, Pitpnm3, Srrm3, Cltb, Brsk1, Dagla, Camk2n2, Rhbdl1, Dlgap3, C1qtnf4, Rtn2, Zmat4, Stx1b, Arhgap44, Sirt3, Phospho1, Kank3, Neurl1b, Fam131a, Scn1b, Rps6kl1, Rapgef1, Ier5l, Atp2b2, Kcns1,
Pcsk2, Necab3, Bmerb1, Cend1, Camk2a, Ankrd13d, Sidt1, Kalrn, Ankrd34a, Prkcd, Syt13, Cnih3, Sult4a1, Rimbp2, Panx2, Trpm2, Ap3b2, Camta2, Epha10, Agap3, Elapor1, Ppfia3, Kcnh3, R3hdm2, Pacsin1,
Ccdc184, Cacnb3, Grik5, Gapdhrt2, Stmn3, Chpf, Fbxw7, Insyn1, Inpp5e, Drap1, Kifc2, Kcnc3, Grina, Slc6a17, Mroh1, Scrt1, Slc25a18, Fbxo41, Dipk1b, Vamp1, Fam98c, Map3k10, Snx32, Inha, Emc9,
Map3k9, Kcnab2, Meg3, Chrd, Ptms, Ensa, Reln, Rreb1, Prkar1b, Kcnj9, Cckbr, Mical2, Clstn1, Actl6b, Rtn4r, Nup214, Jph3, Sema7a, Rap1gap2, Dlgap4, Palm, Pdlim7, Esam, Gng13, Ccdc136,
Crhr1, Dact2, Nrgn, Mgst3, Dlg4, Kcnj11, Tmem179, Tshz2, Casz1, Cuedc2, Baalc, Psd, Kcnmb4, Snx21, Cntnap1, Ing2, Dnm1, Cyp46a1, Tmem145, Mapk11, Plxdc1, Lrtm2, Matk, C1ql2, Adgrb2,
Fmnl1, Rasl10a, Cacng2, Pvalb, Gpr107, Drc5, Sema6b, Hlf, Syngr1, Diras1, Rab3a, Extl1, Vegfb, Sipa1l1, Syngr3, Cep170b, Podxl2, Grid1, Gng3, Begain, Pde4a, Rbfox3, Pi4ka, Grin2c, Sptbn2,
Npas1, Carmil2, Trank1, Eno2, Gdf1, Lactb2, Npy, Adarb1, Nefh, Cldn5, Ccdc149, Tubb3, Gfod1, Vwa5b2, Miat, Syt12, Sgtb

Study: PMID:31015293
